Gene set: BRD-K56593336_-666_MCF7_6.0_h_10.0_um
Species: Homo sapiens
Database: Harmonizome dataset LINCS L1000 CMAP Signatures of Differentially Expressed Genes for Small Molecules
Set type: small molecule perturbation
Association: gene-small molecule associations by differential expression of gene following small molecule perturbation
Measurement: gene expression by L1000 assay

Increased expression (59):
1060P11.3 ABCB6 ABHD4 ADM AKR1B10 AKR1C1 AKR1C2 AKR1C3 ANXA1 ATF3 CD44 CHI3L2 CLEC2B CLU CXCL8 DNAJB1 DNAJB4 DUSP5 EPHX1 FEZ1 FOSL1 FTH1 G6PD GCLM GJA1
HMOX1 HSPA1A HSPA6 HTATIP2 IER5 IL1R2 KCNJ2 LPAR1 MAP1B ME1 MT1M NAMPT NNMT NPTX2 NQO2 NTRK2 PIR PLIN2 PLPP3 PMAIP1 PRNP SAMSN1 SFN SLC2A1 SLC2A3
SLC7A11 SMOX SRGN TALDO1 TRIM16 TSKU TXN TXNRD1 UCHL1

Decreased expression (32):
- ABAT (4-aminobutyrate aminotransferase)
- ADGRG6 (adhesion G protein-coupled receptor G6)
- BMI1 (BMI1 proto-oncogene, polycomb ring finger)
- CILP (cartilage intermediate layer protein)
- COL10A1 (collagen type X alpha 1 chain)
- CREB1 (cAMP responsive element binding protein 1)
- DES (desmin)
- EFEMP1 (EGF-like fibulin extracellular matrix protein 1)
- FABP4 (fatty acid binding protein 4)
- FBP1 (fructose-bisphosphatase 1)
- GPD1L (glycerol-3-phosphate dehydrogenase 1 like)
- IDI1 (isopentenyl-diphosphate delta isomerase 1)
- IFITM3 (interferon induced transmembrane protein 3)
- IGHM (immunoglobulin heavy constant mu)
- LAMP5 (lysosome associated membrane protein 5)
- LTB (lymphotoxin beta)
- MGP (matrix Gla protein)
- MSRB2 (methionine sulfoxide reductase B2)
- NR2F2 (nuclear receptor subfamily 2 group F member 2)
- PDLIM3 (PDZ and LIM domain 3)
- PRR15L (proline rich 15 like)
- PTGIS (prostaglandin I2 synthase)
- RARRES1 (retinoic acid receptor responder 1)
- RASA4 (RAS p21 protein activator 4)
- SPINK1 (serine peptidase inhibitor Kazal type 1)
- STK26 (serine/threonine kinase 26)
- STMN1 (stathmin 1)
- SULF1 (sulfatase 1)
- TBC1D9 (TBC1 domain family member 9)
- TNS3 (tensin 3)
- UBE2J1 (ubiquitin conjugating enzyme E2 J1)
- ZMIZ1 (zinc finger MIZ-type containing 1)
